BRD-K44432556_-666_HCC515_6.0_h_10.0_um
Homo sapiens, Harmonizome dataset LINCS L1000 CMAP Signatures of Differentially Expressed Genes for Small Molecules

Set type: small molecule perturbation
Association: gene-small molecule associations by differential expression of gene following small molecule perturbation
Measurement: gene expression by L1000 assay

Increased expression (118):
- 1060P11.3
- ACKR3 (atypical chemokine receptor 3)
- ADM (adrenomedullin)
- AK4 (adenylate kinase 4)
- ALDOC (aldolase, fructose-bisphosphate C)
- ANGPTL4 (angiopoietin like 4)
- ANKRD12 (ankyrin repeat domain 12)
- ARG2 (arginase 2)
- ASNS (asparagine synthetase (glutamine-hydrolyzing))
- ATF3 (activating transcription factor 3)
- BHLHE40 (basic helix-loop-helix family member e40)
- BIRC3 (baculoviral IAP repeat containing 3)
- BNIP3 (BCL2 interacting protein 3)
- BNIP3L (BCL2 interacting protein 3 like)
- CA9 (carbonic anhydrase 9)
- CCL20 (C-C motif chemokine ligand 20)
- CEMIP (cell migration inducing hyaluronidase 1)
- CHAC1 (ChaC glutathione specific gamma-glutamylcyclotransferase 1)
- CKB (creatine kinase B)
- COL11A1 (collagen type XI alpha 1 chain)
- COXFA4L2 (cytochrome c oxidase hypoxia associated subunit FA4L2)
- CSRP2 (cysteine and glycine rich protein 2)
- CXCL14 (C-X-C motif chemokine ligand 14)
- CXCL8 (C-X-C motif chemokine ligand 8)
- DDIT3 (DNA damage inducible transcript 3)
- DDIT4 (DNA damage inducible transcript 4)
- DLC1 (DLC1 Rho GTPase activating protein)
- DNAJB2 (DnaJ heat shock protein family (Hsp40) member B2)
- DUSP1 (dual specificity phosphatase 1)
- DUSP5 (dual specificity phosphatase 5)
- EFNA1 (ephrin A1)
- EGFR (epidermal growth factor receptor)
- EGLN3 (egl-9 family hypoxia inducible factor 3)
- EGR1 (early growth response 1)
- ELL2 (elongation factor for RNA polymerase II 2)
- ENO1 (enolase 1)
- ENO2 (enolase 2)
- ERO1A (endoplasmic reticulum oxidoreductase 1 alpha)
- ETS1 (ETS proto-oncogene 1, transcription factor)
- FAM13A (family with sequence similarity 13 member A)
- FAM162A (family with sequence similarity 162 member A)
- FEM1C (fem-1 homolog C)
- FEZ1 (fasciculation and elongation protein zeta 1)
- FOXO3 (forkhead box O3)
- GADD45B (growth arrest and DNA damage inducible beta)
- GLRX (glutaredoxin)
- GPI (glucose-6-phosphate isomerase)
- GPRC5A (G protein-coupled receptor class C group 5 member A)
- HILPDA (hypoxia inducible lipid droplet associated)
- HK2 (hexokinase 2)
- ICAM1 (intercellular adhesion molecule 1)
- IER2 (immediate early response 2)
- IFNGR1 (interferon gamma receptor 1)
- IFRD1 (interferon related developmental regulator 1)
- IGFBP2 (insulin like growth factor binding protein 2)
- IGFBP3 (insulin like growth factor binding protein 3)
- IGHD (immunoglobulin heavy constant delta)
- IGHM (immunoglobulin heavy constant mu)
- IGKV1-5 (immunoglobulin kappa variable 1-5)
- IGKV4-1 (immunoglobulin kappa variable 4-1)
- IGLL3P (immunoglobulin lambda like polypeptide 3, pseudogene)
- INSIG2 (insulin induced gene 2)
- ISG20 (interferon stimulated exonuclease gene 20)
- JUN (Jun proto-oncogene, AP-1 transcription factor subunit)
- KDM3A (lysine demethylase 3A)
- KLF10 (KLF transcription factor 10)
- LIMCH1 (LIM and calponin homology domains 1)
- LOX (lysyl oxidase)
- LOXL2 (lysyl oxidase like 2)
- MAFF (MAF bZIP transcription factor F)
- MXI1 (MAX interactor 1, dimerization protein)
- NDRG1 (N-myc downstream regulated 1)
- NEFL (neurofilament light chain)
- NFIL3 (nuclear factor, interleukin 3 regulated)
- P4HA1 (prolyl 4-hydroxylase subunit alpha 1)
- P4HA2 (prolyl 4-hydroxylase subunit alpha 2)
- PDGFA (platelet derived growth factor subunit A)
- PDK1 (pyruvate dehydrogenase kinase 1)
- PFKFB3 (6-phosphofructo-2-kinase/fructose-2,6-biphosphatase 3)
- PFKP (phosphofructokinase, platelet)
- PGK1 (phosphoglycerate kinase 1)
- PLOD2 (procollagen-lysine,2-oxoglutarate 5-dioxygenase 2)
- PNMA2 (PNMA family member 2)
- PRR7 (proline rich 7, synaptic)
- PTGS2 (prostaglandin-endoperoxide synthase 2)
- RAPGEF2 (Rap guanine nucleotide exchange factor 2)
- RHOB (ras homolog family member B)
- RIOK3 (RIO kinase 3)
- RLF (RLF zinc finger)
- RNASET2 (ribonuclease T2)
- RNMT (RNA guanine-7 methyltransferase)
- SDC2 (syndecan 2)
- SDC4 (syndecan 4)
- SEC61G (SEC61 translocon subunit gamma)
- SERTAD2 (SERTA domain containing 2)
- SKAP2 (src kinase associated phosphoprotein 2)
- SLC16A3 (solute carrier family 16 member 3)
- SLC2A1 (solute carrier family 2 member 1)
- SLC2A3 (solute carrier family 2 member 3)
- SLC6A8 (solute carrier family 6 member 8)
- SNAPC1 (small nuclear RNA activating complex polypeptide 1)
- SNX11 (sorting nexin 11)
- SPAG4 (sperm associated antigen 4)
- STC1 (stanniocalcin 1)
- STC2 (stanniocalcin 2)
- TGFA (transforming growth factor alpha)
- TMEM45A (transmembrane protein 45A)
- TNFAIP3 (TNF alpha induced protein 3)
- TNIP1 (TNFAIP3 interacting protein 1)
- TRIB3 (tribbles pseudokinase 3)
- TSC22D3 (TSC22 domain family member 3)
- TXNIP (thioredoxin interacting protein)
- VEGFA (vascular endothelial growth factor A)
- WIF1 (Wnt inhibitory factor 1)
- WSB1 (WD repeat and SOCS box containing 1)
- XIST (X inactive specific transcript)
- ZNF12 (zinc finger protein 12)
- ZNF292 (zinc finger protein 292)

Decreased expression (28):
ASCL1, CALR, CDC25B, CDKN2C, COG2, DNAJA3, ESR1, FERMT1, FLRT2, GABRP, GATM, HSPA1A, KANK1, KRT14, KRT6A, LRIG1, MAMLD1, MLPH, PBX1, PCP4, PDZRN3, PEG3, PRKCA, PSMD2, RPIA,
SERPINE2, SLC2A10, SOX4
